Organism: Homo sapiens
Source: Harmonizome dataset LINCS L1000 CMAP Chemical Perturbation Consensus Signatures
Set type: small molecule perturbation
Association: gene-small molecule associations by differential expression of gene following small molecule perturbation
Measurement: gene expression by L1000 assay

Increased expression (193):
PAFAH1B1, DALRD3, COL5A1, RHOB, FTL, OGDHL, COL1A1, TOP2A, B4GALT5, SCAND1, H6PD, FGF9, PHB2, VEGFB, PFN1, SFN, RND3, EXOC2, COL18A1, LUM, ARHGAP35, KRT6A, STAT6, BHMT2, TLE1,
CXCR4, RPS14, SPRR1B, ZNF282, COL4A1, WFDC1, LRRC32, SPRR2B, FBLN5, MAP3K6, CBLN1, MMP12, COL16A1, EPHB4, ZDHHC18, F2R, MIR124-1HG, SPON2, ITIH2, SPRY2, RPS27A, SH3GL2, LDLRAP1, PPRC1, CRTAP,
JUND, PLCH2, RPL6, XPNPEP2, CBFA2T3, CTDNEP1, FAT2, GRM1, JRKL, VSTM4, PEX14, SLC22A17, SOX13, SLC25A11, GRK6, OPA3, ACOX2, PRICKLE3, ARG1, KLF2, WNT5A, RPS15, COL3A1, ADGRG3, ACKR3,
TCEA2, NDUFV1, SMARCD1, CCN4, GNB1, PPP2R1A, TINAGL1, CTBP1, TNIP2, PRKD2, KDELR1, COL1A2, NRIP2, ABCA2, ISLR, CHRD, GOLIM4, ERICH1, RNF187, TEX41, KRT16, ITSN1, SPRR1A, SHISAL1, STRN4,
FLOT2, PALM, AKR1B10, ADGRA2, FBXW4, PAPOLG, ENO2, SMG6, RPL37, LOXL2, SOX17, IL22, BBOF1, TNFRSF14, MFAP2, IRF3, MSL1, GFI1B, ZNF512B, MVP, CD248, CCN3, CIC, GLDC, PARP3,
TMEM121, ATF5, MAP2K2, ATP5F1D, RAB1B, CDC42EP2, C1R, FBXL2, SULT2A1, KLF7, IL24, ZNF423, ERBB2, TBC1D16, PKIG, EDNRA, MMP9, FAM149B1, CLCA2, TGFB1I1, DCN, SIK2, EGFL7, SKIC2, CCDC106,
VPS9D1, KRT5, AHSG, ADAM12, NMT2, WDR13, DDX54, SOWAHC, PDGFRB, TP53I11, PENK, MMS19, SERPINB4, DLGAP4, ADRA2C, KRAS, SMAD7, KRT6B, APOA2, CNDP2, PPP2R5E, SLFN12, MAPK13, WWOX, LY6D,
OLFM4, STAP2, RGN, STMN2, USP22, NLGN1, LRP1, CDK10, CD74, VPS51, USP20, HEPH, CEP43, CPEB1, STUB1, CDO1, NCKAP1, IVL

Decreased expression (215):
NUCB2, GPR75, LRPAP1, FDFT1, GNMT, GLRX, ADI1, ASB7, TMED10, EIF2S2, R3HCC1L, SMIM14, EMC7, PPT1, TMCO1, LONRF3, DLX4, ACTN2, SNX29, ERO1B, ZMYM5, KCNA2, GPC5, WIF1, CATSPERB,
BTNL2, JAKMIP2, POPDC2, FRMD4A, EEF1AKMT3, PACC1, STMN1, PTTG1IP, UQCR10, OR1A1, DNASE2B, NDUFA6, OLR1, PDCD4, SLC35B1, GJC1, SAR1B, HPSE, ATXN2L, LINC03124, CAB39, PPP1CC, MAB21L2, MYH4, SLC31A2,
BRINP3, TMEM59, CALCOCO2, CRELD2, PFDN2, PSMC1, LINS1, SSR4, UBE4A, EMILIN2, SSR1, SSX7, TOB1, NANS, PRAMEF11, DRG1, CENPM, CD8A, PI15, PHEX, CCRL2, RBX1, SAP30, ATAD5, EMP2,
DCAF4, DAP3, UBE2A, RPS4X, NDUFB4, NENF, EZH1, SLC16A10, APOBEC2, AMIGO2, PTPRR, FCF1, STAT4, GRK4, CHRNA5, CTLA4, HACD2, GK3, PROP1, UFC1, ATG16L1, LSM3, CD4, ORC1, NOD2,
JPT2, SGPP1, NBR1, RGS13, POP4, ALDH5A1, PILRA, UTP6, VPS26A, CNGA1, PLEKHA8P1, SNRPD3, TMA7, REPS1, SPAG9, ME1, ZNF177, SYK, ADORA3, RPL37A, BTBD18, TRAF3IP3, PLSCR2, ZNF10, ART3,
PDE4B, CDC14A, BLCAP, ADPGK, MFSD1, TLR2, BIRC3, EBLN2, SMOX, BRME1, YY1, MYCNOS, NDC1, MYBPC1, RPL32, RLN1, CPA2, ANKRD36, NCBP1, SNF8, PRKG2, MYH15, NTSR1, TFCP2L1, ANKHD1,
GPR22, LCP1, TRAM1, B3GALT1, AK2, SYBU, ZBED4, ADCYAP1R1, PSMA6, PCSK6, NT5C3A, RAB30, DEDD, GGA2, LNPEP, L3MBTL1, GTF2A2, PRIM2, ANGEL1, SLC1A2, FAM131B, MAPK8, NSUN6, PITPNB, SIGLEC7,
TMED3, FRS2, PAFAH2, FAM163A, NME1, COPS5, PSMC2, RPL19, FER, AMBN, TAF12, GABPA, HRC, ATAD2, CCL14, SLC18A2, CNIH4, NDUFA2, H4C1, HSD17B1, KPNA5, USP3, RBPJL, GRAP, SEC14L1P1,
ADIPOR1, MLH1, PLEKHS1, TLR7, EOLA1, MTERF4, SIRT7, YBX1, ST13, TSG101, MYH7, EEF1B2, KRT81, LSM8, KCNJ8

Gene set: BRD-K51363316
